Organism: Homo sapiens
Source: Enrichr library LINCS L1000 Chem Pert Consensus Sigs
Set type: genes differentially expressed after treatment with a drug or compound
Resource: https://maayanlab.cloud/sigcom-lincs/#/Download

Up-regulated or higher (244):
ABHD10 ACP2 ACSM3 ACTN1 ADAM28 ADAMDEC1 ADCY1 ADGRL2 ALDH1A1 ALOX5 ANO3 ANPEP ANXA11 ANXA3 ARHGEF3 ARID4B ARMCX1 ARNT2 ARPP19 AZGP1 AZU1 BASP1 BIRC3 BLNK CA11
CA12 CCP110 CDC42EP3 CDC42EP4 CDS1 CEACAM8 CELA3A CFB CHN2 CHPT1 CHST2 CLC CLEC10A CNOT4 COL4A5 CPB1 CRAT CSF2RB CSRP1 CST3 CST6 CWH43 CYBRD1 CYP1B1 DDAH1
DEFA4 DEPTOR DMXL2 DNAJA3 DSC2 ECHDC2 EEF1A2 EFEMP1 EFR3A EHF ELANE EML2 EMX2 ENC1 EPN2 EXT1 FARP1 FBXO28 FCER1A FCN1 FSD1 FUCA1 FXYD3 FZD2 GABRP
GALNT3 GALNT7 GLRX GNAQ GOLM1 GREB1 GRIA2 GTPBP8 GULP1 HDC HERPUD1 IDH2 IFT57 IGFBP1 IGFBP2 ITPRID2 JAG1 KCND3 KLHDC10 KLK2 KLK3 LCN2 LGALS2 LMO4 LRIG1
LTF MAGEB2 MAP3K5 MAP7 MED23 MEIS2 MEX3D MICAL2 MMP7 MOGS MS4A3 MSL1 MSLN MSMB MTMR6 MYBL1 MYOF MYRF MYT1L NADK NAV3 NDUFA5 NEK2 NMT2 NMU
NOP10 NOTCH2 NPRL2 NR2F2 NRGN NRP1 NT5E NUSAP1 OAZ3 OLFM4 OPN3 ORC1 OSBPL10 P4HTM PACSIN3 PBX1 PCLAF PDE4A PDGFC PDIA3 PDZK1IP1 PEG10 PEX11B PFKM PLA2G7
PLEKHA1 PLSCR4 PNMA8A POU2AF1 PPP1R3C PRAME PRG2 PRKACB PRKAR2B PRKCA PRR15L PRSS3 PSMD3 PTPN3 PXDN RAD23B RARRES1 RASAL1 RASGRP1 REG3A RGS10 RGS4 RIN2 RNASE2 RTN1
RTN2 RTN4 S100A12 S100A6 S100A8 S100A9 S100P SCN3A SERPINA3 SERPINB2 SFRP1 SH3BGRL SHTN1 SLC24A3 SLC25A46 SLC3A1 SLC44A4 SLC4A4 SLC6A14 SLPI SMPDL3A SNCAIP SOCS1 SORBS2 SP3
SRGN SRRM2 SRSF11 STAM STK39 SVIL TACSTD2 TAF15 TARP TBC1D9 TBL1X TCN1 TES TFPI2 TGM2 TLE4 TMC5 TMEM123 TMEM158 TMEM45A TNFSF10 TNKS2 TNNT1 TPD52L1 TPSAB1
TPSB2 TRIB2 TRIB3 TYMP UBAC1 ULK2 USP3 VCAM1 VPREB3 VTCN1 WDR82 WNT5A WT1 YAP1 ZCCHC2 ZFP36L2 ZHX2 ZNF318 ZZZ3

Down-regulated or lower (246):
ACD, ACKR3, ACOT9, ADGRG2, ADIRF, AK4, AKIRIN1, AKR1B1, AKR1C1, AKR1C2, AKR1C3, ALDOA, ALPK1, ANGPT1, ANGPTL2, ANK2, AOC3, AP1S2, APOLD1, AQP3, AREG, ARHGEF6, ASPH, ASPN, ATF3,
ATP6V1D, ATP8B1, AUTS2, BARD1, BMP2, CADM1, CALCA, CALML3, CARMIL1, CBFB, CBR3, CCL4, CCN2, CCNE2, CCNG1, CD300A, CD99, CDH1, CDK4, CETN3, CHAC1, CHCHD7, CHRDL1, CNMD, CNN2,
COL14A1, CRISPLD2, CRK, CRYAB, CSRP2, CXADR, CXCL14, CYB5A, CYC1, CYP1A1, CYP4B1, DAAM1, DDX3Y, DIP2A, DKK3, DMAC2L, EGR2, EGR3, EIF1AY, EIF3G, EIF5, ELN, ELOC, ENPP1, ENY2,
EPS8, F2RL1, FABP4, FABP5, FAR2, FAT4, FBLN2, FBXW12, FGFR1, FMO2, FN1, FOSB, FZD5, G0S2, GADD45B, GAS2, GCLM, GGH, GPC3, GPC4, GPM6B, GPX2, GPX3, GRWD1, GYG2,
HAUS2, HEATR1, HEY1, HLA-B, HLA-C, HLA-F, HMGB3, HMOX1, HOMER1, HOPX, HSBP1, HSD17B7, HSP90AA1, HSPA8, HSPB8, IFI27, IFI44L, IFI6, IFRD2, IGF1, IL6R, INHBB, IRF7, ISG15, ITM2A,
ITM2C, KDM5D, KLF5, KLF6, KRT20, KRT5, LAGE3, LAMA2, LAMB3, LAMC2, LAMP3, LBH, LHFPL2, LPL, LRP4, LRRC15, LSM5, LYPLA1, MAB21L1, MAB21L2, MAFB, MAST4, MCUR1, MFAP4, MID1,
MMP3, MNAT1, MXRA7, NDUFB11, NEBL, NEDD9, NOL3, NPIPB3, NRN1, OAS3, OLFM1, OPHN1, OXTR, PAF1, PCDH17, PCK1, PCOLCE2, PELO, PFKP, PGK1, PIR, PLEKHB1, PLS3, PPP1R14B, PRDX4,
PRR11, PRR5L, PTN, PUF60, RADX, RBBP4, RBM3, RCN1, RGCC, RIDA, RNASEH2A, RNFT1, RPA3, RPS4Y1, RRAGD, RSAD2, S100A2, SAT1, SELENOP, SELL, SEMA3A, SEMA5A, SERPINF1, SKAP2, SLC35G2,
SLIRP, SLIT3, SNAI2, SORL1, SPARC, SPARCL1, SPRY2, SRPX, SRPX2, SRSF6, STC2, STK10, TAGLN2, TAOK1, TAP1, TBCA, TCF7, TENT5A, TFF3, THBD, THBS4, TIMP3, TMEM47, TNC, TNFAIP6,
TSPAN3, TUBB2A, TUBB2B, TWIST1, TXN, TYRP1, UPP1, UQCRB, WIF1, YTHDF1, ZBTB20, ZNF160, ZNF430, ZNF44, ZNF586, ZNF587, ZNF611, ZNF652, ZNF665, ZNF721, ZNF91

Gene set: KU-C104137
